Organism: Homo sapiens
Source: Enrichr library LINCS L1000 Chem Pert
Set type: genes differentially expressed after treatment with a drug or compound
Resource: https://clue.io/

Up-regulated or higher (20):
NOTCH1, GMNN, CBFA2T2, DSP, CLEC16A, CERS4, RAP1GAP, MVB12B, GHR, NAXD, LDB3, DUSP22, ALDH18A1, SMC1A, ADH5, CEP104, CACYBP, GBE1, APOE, PHKB

Down-regulated or lower (1):
CABIN1

Gene set: CPC002 PC3 24H-kb-r7943 mesylate-10.0
